Gene list: Clonidine (hydrochloride)_Panc 03.27
Species: Homo sapiens
Database: Harmonizome dataset Tahoe Therapeutics Tahoe 100M Perturbation Atlas
Description: Clonidine (hydrochloride) perturbation in Panc 03.27 cell line (Tahoe Therapeutics)
Set type: drug perturbation
Association: gene-drug perturbation associations by differential expression of gene following drug perturbation
Measurement: gene expression by RNA-seq

Increased expression (100):
INTS6, LAMB3, MYH9, ABTB2, HIVEP2, LMO7, LAMC2, SMAD3, DCBLD2, HSP90AB1, HNRNPA2B1, HNRNPH1, NAV2, TJP1, MYO5B, PLEC, SQSTM1, PPP1R15A, AFDN, DSPP, SAMD4A, MACF1, LPP, SPTAN1, SVIL,
DDX5, BACE2, HDAC9, PPP6R3, TACSTD2, TRIO, FMNL2, SPTBN1, CALM2, HSPA8, ACTN1, NPM1, SHB, AKAP13, ANKRD33B, MYL6, CPNE1, EXT1, PDLIM5, EFNB2, ARHGAP5, GOLGB1, NEDD4L, MAST4, NCEH1,
VCL, CRIM1, EPB41L5, DST, ZSWIM6, AHNAK, FLNA, SLC38A2, SIK3, HNRNPA1, FAM107B, DOCK1, TLE4, CTNND1, SLC12A2, DUSP10, ADAMTS9, AEBP2, NUMA1, DSCAM, RNF213, LAMC1, EIF4A2, NFKBIZ, SRSF5,
HNRNPC, ABL2, CTNNA1, HNRNPU, BRD2, LUC7L3, SEPTIN9, PPARD, ATF3, IRS2, SIPA1L1, KLC1, SFPQ, HERC4, TBC1D8, CAPRIN2, RBM39, FZR1, SH3KBP1, MICAL3, ARGLU1, WNK1, CSNK1A1, GBE1, HSP90B1

Decreased expression (100):
GAPDH MUC4 GPRC5A HMGA1 FTH1 F3 IGFBP3 FUT8 POTEF LDHA ANXA2 DLG1 NPEPPS MUC16 ERO1A RPS6 TPM4 PLAT TMEM123 PTMA MAML2 KRT7 PPDPF TMSB10 DSG2
S100A6 TGM2 NRIP1 KRT19 PARP14 LY6E OSMR TAPBP ITGB1 TC2N UBE2H UGCG CD2AP FOSL1 HLA-E ZC3HAV1 HIF1A PTBP3 WARS1 P4HA1 SERPINB1 RIOK3 LOC112694756 NAMPT HLA-B
TSC22D2 TNFSF10 RPS24 ITGA2 KRT17 HLA-C CDCP1 C6orf132 RPLP1 ANLN ATP1B1 WDR45B RPL35A OSBPL3 CD55 ATP11A IFITM1 ESYT2 WWC1 PLEKHA5 RACK1 PARD6B RPL28 NDRG1 RPS23
CAV1 EGR1 HLA-A NRP1 BMPR2 PRRC2C RPS15 S100A10 SLC25A36 TPT1 RSAD2 P4HB PIAS1 DDX60 GAREM1 SPATS2L S100A11 MX2 PTEN RPS8 ATP5F1B IL1RAP TMEM165 ATP11B RTN4
